Set: lisinopril-2371
Species: Homo sapiens
Database: Harmonizome dataset CMAP Signatures of Differentially Expressed Genes for Small Molecules
Set type: small molecule perturbation
Association: gene-small molecule associations by differential expression of gene following small molecule perturbation
Measurement: gene expression by microarray

Increased expression (99):
ADAM12 ALOX12 AMFR AMN ANGPTL2 ATRNL1 ATXN2L AURKA BICD1 CATSPERZ CCDC198 CD3D CD5 CDKL3 CEACAM4 CFAP69 CIB2 CNGB3 CNTLN CRHR2 CRIM1 CRK DDR1 DNAJC1 DRAM1
DTX4 DYRK1B E2F1 EFNA3 EPHB4 ERC2 ESR1 FBXO22 FCER1A FCGR2B FLRT2 FOXG1 FXYD2 GPM6B GPR153 GRIK5 GRM7 GRM8 GSTT4 HOXA11 HYAL3 IDS IFI6 ING1 IQSEC1
KCNN1 KDM7A KLF12 KLK7 KYNU LIMS2 MAP2K7 MED14 MFAP3L MRPS18C MTCL2 MUC8 NDST1 NEBL NEK9 NUDT7 NXPH3 OR1D2 PDGFD PDLIM2 PDZK1 PLK4 PPM1H PPP1R15A PTGDS
RBM34 RECQL5 RGS3 RMND5A RTL8A RUFY3 RUNX1 SAA3P SERPINA5 SFI1 SH3BGR SHB SHOX2 SLC48A1 SORBS2 SPDEF SPHK2 ST7L STAB1 TTLL7 TUBA3C ULK2 ZNF34 ZNF76

Decreased expression (98):
ABHD3, ACAD10, ADA2, AEN, AKTIP, ALPK1, AP1G2, APH1B, ARSB, ASPSCR1, BBOF1, BBS7, BCORL1, C14orf93, C1orf105, C22orf46P, C6orf47, CA11, CA5BP1, CAMTA2, CAPN1, CAPN5, CBL, CD82, CDA,
CEL, CLCN5, CSF1R, DENND1C, DYRK3, EEIG1, FAM163A, FAM184A, FBRS, FBXL6, FGGY, GABPA, GBA1LP, GIT1, GMEB1, GPR27, GRIP2, H1-4, HCFC2, HDHD3, HOPX, HYMAI, IER3, INPP1, IRF7,
LRP3, LRRK1, MAGEF1, MREG, MTG1, MTHFSD, MXD3, NAA80, NCS1, NTSR1, PARG, PCYOX1, PDZD7, PIAS3, PIP4K2C, PKN1, PLS1, PPP1R3C, PRKG2, PRR4, PRSS12, QTRT1, RAB33B, RFXAP, RNF122,
SCD5, SHPK, SLC22A14, SLC38A6, SLC44A1, SLC7A7, SREBF1, STEAP3, STIMATE, STXBP1, SUPT3H, TGM5, TMEM158, TMEM160, TRAF6, TRAPPC14, TRPV1, TRPV2, UBXN6, UQCC1, USP27X, ZHX2, ZNF747
